Organism: Homo sapiens
Source: Enrichr library HDSigDB Human 2021
Set type: gene signatures collected for Huntington's disease research
Resource: https://www.hdinhd.org/

Genes (68):
HMG20A STK3 RALGPS1 HNRNPD NOS1 LYSMD3 NEMF EMP2 GPR137C LPP LUC7L2 MEF2A GPCPD1 CDC14C EDNRB MAPK12 RBM43 AKAP7 RBM4 CNTLN ZNF182 PDSS1 RIMS3 UPF3B USP48
CNOT6L TMEM161B FUS ZNF521 CHD1 CTPS2 NFIA CBLB ASXL2 DAAM2 INO80 ZCCHC7 UBXN7 ZKSCAN2 RBM3 SNX30 RBM4B NAE1 RAB30 PARP2 ZRANB1 WDR3 MCCC1 MXI1 CPSF6
ASRGL1 PKIA TULP4 CD46 LIFR AFAP1L2 DPF3 FIRRE INSR ZFHX2 FRMD6 CYLD EPC2 NPAT NPHP3 FGD4 FOXN3 CDC14B

Set: Genes Up-Regulated In Cerebellum Of 18 Week Old WT Mice Vs Atxn 1 154Q/2Q Mice Both Treated With Vehicle GSE114674
Study: GSE114674
